# LJP009 HEPG2 24H-PF 573228-10

Organism: Homo sapiens
Source: Enrichr library LINCS L1000 Chem Pert
Set type: genes differentially expressed after treatment with a drug or compound
Resource: https://clue.io/

Up-regulated or higher (85):
ABCC3 ADGRG6 AKR1B1 APOD APOE ARAP2 ASNS ATP1B3 ATP6V0E2 CARS1 CCDC92 CCPG1 CDKN1A COL11A1 CST1 CTSB DDX3Y DEGS1 DHRS7 DNAJC12 DSP DUSP5 EIF1AY EPS8L2 ERBB3
F12 FABP4 FADS3 FAM50A FOLR1 GPR137B GPX2 H2AC6 H2BC12 HCP5 HLA-E ISG20 KDM5D LAMP2 LAPTM4B LPP LRP10 LY75 MAP1B MMP11 MMP7 MYO6 NEBL NEFL NOX4
NQO1 PCK1 PCK2 PERP PHGDH PHYH PLAAT3 PLEKHB1 PLS1 PNKP PRAME PSAT1 RAB4A RETREG1 RGS1 RPS27L RRAGC SCPEP1 SGCB SLC67A1 SMARCC1 SQSTM1 SRPX TNFRSF10B TNIK
TPD52 TRIM33 TSPAN3 TWF2 UCHL1 VAT1 ZMAT3 ZMYM2 ZNF185 ZNF91

Down-regulated or lower (122):
- ACAT2 (acetyl-CoA acetyltransferase 2)
- APOBEC3B (apolipoprotein B mRNA editing enzyme catalytic subunit 3B)
- ARG1 (arginase 1)
- ARL6IP1 (ARL6 interacting reticulophagy regulator 1)
- ASCL1 (achaete-scute family bHLH transcription factor 1)
- ASPM (assembly factor for spindle microtubules)
- AURKA (aurora kinase A)
- BIRC5 (baculoviral IAP repeat containing 5)
- C6orf62 (chromosome 6 open reading frame 62)
- CCNA2 (cyclin A2)
- CCNB1 (cyclin B1)
- CCNB2 (cyclin B2)
- CCND2 (cyclin D2)
- CD24 (CD24 molecule)
- CDC20 (cell division cycle 20)
- CDCA3 (cell division cycle associated 3)
- CDK1 (cyclin dependent kinase 1)
- CDKN3 (cyclin dependent kinase inhibitor 3)
- CEP55 (centrosomal protein 55)
- CLU (clusterin)
- COL1A1 (collagen type I alpha 1 chain)
- COL1A2 (collagen type I alpha 2 chain)
- COL3A1 (collagen type III alpha 1 chain)
- COL5A1 (collagen type V alpha 1 chain)
- COL6A2 (collagen type VI alpha 2 chain)
- COL6A3 (collagen type VI alpha 3 chain)
- CPE (carboxypeptidase E)
- CSTA (cystatin A)
- DBF4 (DBF4-CDC7 kinase regulatory subunit)
- DKK1 (dickkopf Wnt signaling pathway inhibitor 1)
- DLGAP5 (DLG associated protein 5)
- DLK1 (delta like non-canonical Notch ligand 1)
- EFHD2 (EF-hand domain family member D2)
- EREG (epiregulin)
- FEN1 (flap structure-specific endonuclease 1)
- FOXM1 (forkhead box M1)
- FRY (FRY microtubule binding protein)
- GALNT3 (polypeptide N-acetylgalactosaminyltransferase 3)
- GJA1 (gap junction protein alpha 1)
- GLIPR1 (GLI pathogenesis related 1)
- GLUL (glutamate-ammonia ligase)
- GRWD1 (glutamate rich WD repeat containing 1)
- HBB (hemoglobin subunit beta)
- HMGB2 (high mobility group box 2)
- HMMR (hyaluronan mediated motility receptor)
- HSPA8 (heat shock protein family A (Hsp70) member 8)
- HSPB8 (heat shock protein family B (small) member 8)
- IGFBP5 (insulin like growth factor binding protein 5)
- IL1R1 (interleukin 1 receptor type 1)
- IL1R2 (interleukin 1 receptor type 2)
- ITM2A (integral membrane protein 2A)
- KIF14 (kinesin family member 14)
- KIF18B (kinesin family member 18B)
- KIF20A (kinesin family member 20A)
- KIT (KIT proto-oncogene, receptor tyrosine kinase)
- KLK11 (kallikrein related peptidase 11)
- KRT19 (keratin 19)
- LMNB1 (lamin B1)
- LRRC17 (leucine rich repeat containing 17)
- LTF (lactotransferrin)
- MAD2L1 (mitotic arrest deficient 2 like 1)
- MCAM (melanoma cell adhesion molecule)
- MCM4 (minichromosome maintenance complex component 4)
- MCM5 (minichromosome maintenance complex component 5)
- MFAP4 (microfibril associated protein 4)
- MT1E (metallothionein 1E)
- NDC80 (NDC80 kinetochore complex component)
- NDP (norrin cystine knot growth factor NDP)
- NEK2 (NIMA related kinase 2)
- NES (nestin)
- NR1H2 (nuclear receptor subfamily 1 group H member 2)
- NR2F1 (nuclear receptor subfamily 2 group F member 1)
- NUSAP1 (nucleolar and spindle associated protein 1)
- OIP5 (Opa interacting protein 5)
- OLFM1 (olfactomedin 1)
- P3H2 (prolyl 3-hydroxylase 2)
- PBK (PDZ binding kinase)
- PIMREG (PICALM interacting mitotic regulator)
- PLK1 (polo like kinase 1)
- PLK2 (polo like kinase 2)
- POLE2 (DNA polymerase epsilon 2, accessory subunit)
- PPP1R3C (protein phosphatase 1 regulatory subunit 3C)
- PRC1 (protein regulator of cytokinesis 1)
- PSTPIP2 (proline-serine-threonine phosphatase interacting protein 2)
- PTGER2 (prostaglandin E receptor 2)
- PTGER4 (prostaglandin E receptor 4)
- PTTG1 (PTTG1 regulator of sister chromatid separation, securin)
- RACGAP1 (Rac GTPase activating protein 1)
- RGCC (regulator of cell cycle)
- S100A4 (S100 calcium binding protein A4)
- S100A8 (S100 calcium binding protein A8)
- S100A9 (S100 calcium binding protein A9)
- SERPINA1 (serpin family A member 1)
- SERPINB2 (serpin family B member 2)
- SERPINE1 (serpin family E member 1)
- SHCBP1 (SHC binding and spindle associated 1)
- SKP2 (S-phase kinase associated protein 2)
- SLC2A10 (solute carrier family 2 member 10)
- SPARCL1 (SPARC like 1)
- SPC25 (SPC25 component of NDC80 kinetochore complex)
- SPRY1 (sprouty RTK signaling antagonist 1)
- SRSF7 (serine and arginine rich splicing factor 7)
- STRA13
- TF (transferrin)
- TFRC (transferrin receptor)
- TGFBI (transforming growth factor beta induced)
- THY1 (Thy-1 cell surface antigen)
- TMPO (thymopoietin)
- TMSB15A (thymosin beta 15A)
- TMT1A (thiol methyltransferase 1A)
- TOP2A (DNA topoisomerase II alpha)
- TPSAB1 (tryptase alpha/beta 1)
- TRIP13 (thyroid hormone receptor interactor 13)
- TSPAN7 (tetraspanin 7)
- TUBB4B (tubulin beta 4B class IVb)
- UBE2C (ubiquitin conjugating enzyme E2 C)
- VCAN (versican)
- WNT5A (Wnt family member 5A)
- XIST (X inactive specific transcript)
- YKT6 (YKT6 vesicular SNARE protein)
- ZIC1 (Zic family zinc finger 1)
- ZWINT (ZW10 interacting kinetochore protein)
